BRD-U07805514_saracatinib_HEPG2_24_h_1.11_um
Homo sapiens, Harmonizome dataset LINCS L1000 CMAP Signatures of Differentially Expressed Genes for Small Molecules

Set type: small molecule perturbation
Association: gene-small molecule associations by differential expression of gene following small molecule perturbation
Measurement: gene expression by L1000 assay

Increased expression (96):
DNAJA3 KRT19 LAMP5 ZBTB38 HERC5 HES1 AGTR1 ELK3 NPY APOD PDE8B FAM171A1 PLAC8 DNAJC6 SCGB2A2 PSD3 VAT1 PRNP DKK1 MYO6 IL6ST ENO2 ARHGDIB SMAGP COL9A3
MTUS1 GUCY1A1 HMGA1 TXNRD1 TM4SF1 HLA-DPA1 RBP1 SRPX TNFRSF21 PTN TFAP2B ATF3 RGS4 QDPR HOXC6 ABCB1 FERMT2 MMP7 EMP1 MX1 LAMB1 GEM EFNB2 LRRN3 CD9
TSPAN13 HEY1 ALCAM TPM4 SERPINA3 FOSL1 RNASE1 ITPR1 PMP22 CAVIN1 YTHDF1 1060P11.3 STMN2 ARHGAP29 DDX21 RETREG1 ATP1A1 KRT5 LIMA1 GLIPR1 SERPINE1 SORBS3 TJP2 DUSP6 APMAP
PDE4B HTATIP2 SPARCL1 GPRC5A NEFL RGS5 GPX3 GATA3 BMP4 ATP1B3 AKR1B1 AKAP12 SFN MAP1B RGCC NTRK2 IGFBP4 SPP1 MYOF F2RL1 GLS

Decreased expression (71):
ANXA10, GDPD5, MSMO1, SLC24A3, FZD5, ITGA4, KLK12, SERPINA1, CREG1, HNMT, IMPA2, RRM2, TNS3, IGFBP2, EPHX1, LMO4, CEBPA, DEPTOR, IFITM1, PDGFC, GALNT3, NIPSNAP1, PAPSS2, MPO, CPS1,
CCL4, CBS, MAFB, COL1A2, COL11A1, PLCXD1, PDZK1IP1, IL32, MUC5B, KCNMA1, SLC16A1, EXOSC4, ACAA2, IDH2, SCD, THY1, FBXO9, S100A8, VDAC1, PCK2, VEGFA, WDR7, TST, DMD, SQLE,
RARRES2, MCM3, COL5A2, TMPO, MSH6, PIPOX, C5, MYCL, ETS1, HMGCS1, PDXK, COL3A1, NFE2, ASS1, IGKV1-5, BPHL, SNX7, NREP, TNNT1, SKP2, WNT5A
